Set: CPC014 A375 6H-stk249718-10.0
Species: Homo sapiens
Database: Enrichr library LINCS L1000 Chem Pert
Set type: genes differentially expressed after treatment with a drug or compound
Resource: https://clue.io/

Up-regulated or higher (77):
AP2S1, FBXL12, IL17RC, LAMB4, ARL6IP1, AURKA, CCKBR, EN1, LILRB3, CACNG5, ARHGAP33, FOXC2, DGCR11, PRCP, GABRB3, BAIAP2, RAD50, CACNG4, ALDH3A2, TCP10L3, SIRT3, HNF4G, TAF1A, CCND1, UTP14A,
NABP1, UBE2C, CEP72, PTK2B, DICER1, APOE, ARL6IP4, C11orf71, PPFIBP2, TGFB2, GTF2E2, ZNF287, AKR1B1, TLCD3A, CHD8, HEMK1, GPR22, ARHGAP35, CCDC59, NXT1, ITGA8, UBQLN2, BAP1, CHMP1B, NR0B1,
ALMS1, ASIC2, AAK1, BCLAF1, LAP3, NPTN, ADAMTS7, NPR2, FAIM, ABHD2, HOMER2, REEP5, CCR9, KDM4C, NOTCH1, ARID5B, CD44, ITGBL1, DCAF11, RFX1, NPRL3, HUS1, SMNDC1, ZC3H7B, BIN2,
SMYD3, KRT31

Down-regulated or lower (36):
- PIK3C2B (phosphatidylinositol-4-phosphate 3-kinase catalytic subunit type 2 beta)
- GATA2 (GATA binding protein 2)
- ZNF862 (zinc finger protein 862)
- ASAP3 (ArfGAP with SH3 domain, ankyrin repeat and PH domain 3)
- ZNF83 (zinc finger protein 83)
- JUN (Jun proto-oncogene, AP-1 transcription factor subunit)
- DPY19L2P2 (DPY19L2 pseudogene 2)
- ZNF821 (zinc finger protein 821)
- CUL4B (cullin 4B)
- NTRK2 (neurotrophic receptor tyrosine kinase 2)
- MTCL1 (microtubule crosslinking factor 1)
- CNNM3 (cyclin and CBS domain divalent metal cation transport mediator 3)
- MTHFD2 (methylenetetrahydrofolate dehydrogenase (NADP+ dependent) 2, methenyltetrahydrofolate cyclohydrolase)
- ADAMTS2 (ADAM metallopeptidase with thrombospondin type 1 motif 2)
- ARHGAP25 (Rho GTPase activating protein 25)
- ING1 (inhibitor of growth family member 1)
- GABBR1 (gamma-aminobutyric acid type B receptor subunit 1)
- ALOX5AP (arachidonate 5-lipoxygenase activating protein)
- AAGAB (alpha and gamma adaptin binding protein)
- ARHGEF2 (Rho/Rac guanine nucleotide exchange factor 2)
- ASPN (asporin)
- BABAM2 (BRISC and BRCA1 A complex member 2)
- IFNA14 (interferon alpha 14)
- ARL4C (ARF like GTPase 4C)
- ABAT (4-aminobutyrate aminotransferase)
- LMF2 (lipase maturation factor 2)
- CASKIN2 (CASK interacting protein 2)
- ASS1 (argininosuccinate synthase 1)
- CHST3 (carbohydrate sulfotransferase 3)
- HSPA13 (heat shock protein family A (Hsp70) member 13)
- MAIP1 (matrix AAA peptidase interacting protein 1)
- DLK2 (delta like non-canonical Notch ligand 2)
- ANK2 (ankyrin 2)
- BGN (biglycan)
- EHD1 (EH domain containing 1)
- ANK1 (ankyrin 1)
